CA-10-RU23_0.01uM
Homo sapiens, Harmonizome dataset NIBR DRUG-seq U2OS MoA Box Gene Expression Profiles

Dose=0.01uM, Biphenylindanone A, GRM2 agonist;mgluR2 Positive Allosteric Modulator targeting GRM2 (Novartis, 9868580)

Link: https://pubchem.ncbi.nlm.nih.gov/compound/9868580
Set type: drug perturbation
Association: gene-drug perturbation associations by differential expression of gene following drug perturbation
Measurement: gene expression by RNA-seq

Increased expression (4):
THOC6 ESYT3 APRT ECI1

Decreased expression (4):
TMED2, HAUS4, PXMP2, ATG10
